# CPC018 ASC 24H-lasalocid sodium salt-10.0

Organism: Homo sapiens
Source: Enrichr library LINCS L1000 Chem Pert
Set type: genes differentially expressed after treatment with a drug or compound
Resource: https://clue.io/

Up-regulated or higher (57):
UCP3 GYS1 ALG8 CFP SMC1A PPP2R5D HAX1 ARFGAP1 GNAS IFNA2 ZNF132 CHEK2 STXBP2 DNM1 ERLIN1 DSG2 TLE6 CBLL1 VAV3 AKR1C2 CYP2R1 BAX CDH3 FBN1 ANPEP
ACTN2 PLXNA1 C5 BUB1 ITGB5 EZH1 COCH NCOA3 DDR1 BBLN ATN1 ASGR1 COLEC10 CCP110 MSRA GUF1 TNFRSF4 HLA-DRA CTRB2 PLXDC1 EML3 ASRGL1 CBFA2T2 DIO2 EPN2
PAPPA2 CCL25 CDHR1 CACNA1D DNMT3L ITGA4 NUBP2

Down-regulated or lower (81):
- ABCC6 (ATP binding cassette subfamily C member 6)
- ADCK2 (aarF domain containing kinase 2)
- ADRB3 (adrenoceptor beta 3)
- ADSL (adenylosuccinate lyase)
- ADSS2 (adenylosuccinate synthase 2)
- AHCYL2 (adenosylhomocysteinase like 2)
- AKT1 (AKT serine/threonine kinase 1)
- AMIGO2 (adhesion molecule with Ig like domain 2)
- ANAPC5 (anaphase promoting complex subunit 5)
- ANXA11 (annexin A11)
- APC2 (APC regulator of Wnt signaling pathway 2)
- APOC4 (apolipoprotein C4)
- ARMCX6 (armadillo repeat containing X-linked 6)
- ASGR2 (asialoglycoprotein receptor 2)
- ASPH (aspartate beta-hydroxylase)
- ATP6V0E1 (ATPase H+ transporting V0 subunit e1)
- ATP6V1E1 (ATPase H+ transporting V1 subunit E1)
- BAD (BCL2 associated agonist of cell death)
- BRD3OS (BRD3 opposite strand)
- C6orf62 (chromosome 6 open reading frame 62)
- CADM4 (cell adhesion molecule 4)
- CCL5 (C-C motif chemokine ligand 5)
- CCNC (cyclin C)
- CDKN2D (cyclin dependent kinase inhibitor 2D)
- CEP97 (centrosomal protein 97)
- CGREF1 (cell growth regulator with EF-hand domain 1)
- CHD7 (chromodomain helicase DNA binding protein 7)
- CHRNA3 (cholinergic receptor nicotinic alpha 3 subunit)
- CIB2 (calcium and integrin binding family member 2)
- CLSTN1 (calsyntenin 1)
- COA1 (cytochrome c oxidase assembly factor 1)
- DENR (density regulated re-initiation and release factor)
- DKC1 (dyskerin pseudouridine synthase 1)
- DMWD (DM1 locus, WD repeat containing)
- DNAJC1 (DnaJ heat shock protein family (Hsp40) member C1)
- DPY19L2P2 (DPY19L2 pseudogene 2)
- DTX2 (deltex E3 ubiquitin ligase 2)
- EHMT1 (euchromatic histone lysine methyltransferase 1)
- ERC2-IT1 (ERC2 intronic transcript 1)
- ERG (ETS transcription factor ERG)
- ETV5 (ETS variant transcription factor 5)
- FGF14 (fibroblast growth factor 14)
- FRZB (frizzled related protein)
- GFAP (glial fibrillary acidic protein)
- GP2 (glycoprotein 2)
- GPR88 (G protein-coupled receptor 88)
- GTF3C2 (general transcription factor IIIC subunit 2)
- HCG4B (HLA complex group 4B)
- IL1R1 (interleukin 1 receptor type 1)
- IL27RA (interleukin 27 receptor subunit alpha)
- KAZALD1 (Kazal type serine peptidase inhibitor domain 1)
- KDM4C (lysine demethylase 4C)
- KNG1 (kininogen 1)
- KNOP1 (lysine rich nucleolar protein 1)
- LHFPL6 (LHFPL tetraspan subfamily member 6)
- MYDGF (myeloid derived growth factor)
- MYL9 (myosin light chain 9)
- NEU2 (neuraminidase 2)
- NPRL3 (NPR3 like, GATOR1 complex subunit)
- NUP133 (nucleoporin 133)
- OXCT1 (3-oxoacid CoA-transferase 1)
- PIGB (phosphatidylinositol glycan anchor biosynthesis class B)
- PIGF (phosphatidylinositol glycan anchor biosynthesis class F)
- POP4 (POP4 ribonuclease P/MRP subunit)
- PRKACA (protein kinase cAMP-activated catalytic subunit alpha)
- PTPN21 (protein tyrosine phosphatase non-receptor type 21)
- RNMT (RNA guanine-7 methyltransferase)
- SH3BP5 (SH3 domain binding protein 5)
- SLC14A2 (solute carrier family 14 member 2)
- SLC5A6 (solute carrier family 5 member 6)
- SMNDC1 (survival motor neuron domain containing 1)
- SOS2 (SOS Ras/Rho guanine nucleotide exchange factor 2)
- STAT5B (signal transducer and activator of transcription 5B)
- TDRD3 (tudor domain containing 3)
- TIMM17B (translocase of inner mitochondrial membrane 17B)
- TIPARP (TCDD inducible poly(ADP-ribose) polymerase)
- TRPM3 (transient receptor potential cation channel subfamily M member 3)
- ZNF821 (zinc finger protein 821)
- ZNF83 (zinc finger protein 83)
- ZSCAN18 (zinc finger and SCAN domain containing 18)
- ZSCAN2 (zinc finger and SCAN domain containing 2)
